GBP2
Homo sapiens, Harmonizome dataset LINCS L1000 CMAP CRISPR Knockout Consensus Signatures

guanylate binding protein 2, interferon-inducible. This gene belongs to the guanine-binding protein (GBP) family, which includes interferon-induced proteins that can bind to guanine nucleotides (GMP, GDP and GTP). The encoded protein is a GTPase which hydrolyzes GTP, predominantly to GDP. The protein may play a role as a marker of squamous cell carcinomas. [provided by RefSeq, Jul 2013] (NCBI Entrez Gene Database, 2634)

Link: https://ncbi.nlm.nih.gov/gene/2634
Set type: gene perturbation
Association: gene-gene associations by differential expression of gene A following perturbation of gene B
Measurement: gene expression by L1000 assay

Increased expression (247):
RPS4Y1, IFI27, STK10, SELL, CXCL10, TUBB2A, CXCL9, TXNIP, WARS1, ARG1, GPNMB, TSPAN8, CD36, HPRT1, ATF3, MAGEA12, MAGEA3, RRAGD, FGF13, CCL20, CHST2, RRS1, DHDDS, IFI16, LGALS3BP,
QPCT, MCTP1, HAL, FGL2, C4BPA, NVL, STAT1, PEA15, LCK, TBC1D4, CALML5, SERPINA5, OCRL, KLF9, SLC16A6, TESC, TOX3, ZFAND5, EGR3, E2F2, ERBIN, G3BP1, IDO1, GPR137B, NRN1,
TRIB3, TFR2, ANGPT1, SMS, SLAMF7, CXCL11, PSMB9, RIPOR2, GCK, EIF1AY, CHIC2, CRISP3, TOMM20, F5, PPP1R15A, POLR3G, RPIA, GSAP, SCG5, SH3GLB2, CALB1, USP18, SORL1, MCL1, SPOCK1,
FYB1, CELF2, DIPK1A, INHBE, HACD3, IFIH1, MAGEA4, PTPRZ1, NPTN, CST7, TAC1, IFRD2, PIR, THY1, STXBP6, IFIT1, STAMBP, WEE1, PAK1, RABGAP1L, RASGRP1, FOXE1, SPINK1, CEP15, SNAI2,
MAGEA1, PRKAR1A, PBX3, PSMB8, TRIM22, DDIT4, NFIL3, ARL4A, BEX1, GBP1, RGS1, EIF5, ALB, TGFBI, EGR1, SNX10, ZMYM2, ATOX1, ASNS, VRK2, BEX3, CAPRIN2, MBL2, AP1S2, MNAT1,
EPB41L3, CALCA, ATP6V1D, MXI1, CLEC7A, GDF15, KCNAB2, UGT2B4, SIX1, SLC20A1, PHLDA2, TUBB2B, NR1D2, ATP10D, ERAP1, ADAR, PHLDA1, OSTM1, ATP1A1, CTAG2, PAH, GGH, TYRP1, MAD1L1, BCL2L13,
DDX60, ANTXR1, NPL, OXTR, CPB2, TPTE, MRPS2, CCNA2, ADCY7, IFI44L, DNAJA3, SLC7A11, CD58, IGLL1, CXCL13, TJP2, IRF1, SULT1C2, PTGER4, TM9SF3, HIF1A, HCP5, HPS5, IGFBP1, SYNE1,
DDIT3, UBE2L6, BIK, TDO2, IL6R, PHF11, VDAC1, WDR3, RSAD2, NHS, KPNB1, IRF9, TMEM268, C4BPB, CTSC, ATP2C1, PLP1, SHTN1, KLF6, ANGPTL4, PTPN12, DCLK1, SMC1A, GREM1, GBA1LP,
UPP1, PTGS2, ATG3, GJB1, IL1A, LYST, TMEM131L, PARP8, SERPIND1, DSC1, SMURF2, ITK, AQP9, BMP2K, LPXN, PITPNC1, OAS1, LEF1, TNFRSF12A, GCA, ROBO1, ACSL4, WDR45, CHRNA9, LIMS1,
CD7, TRMT1L, LARP1, CFHR4, DCPS, ITGA4, NEK7, TERF1, AIM2, KCNS3, NFE2L3, PTPN22, HNRNPH3, TAP1, MKRN1, SLC7A1, UCK2, GARS1, GUK1, PIN1, NOC3L, IQGAP2

Decreased expression (250):
PCNA, S100A8, KRT19, AGR2, HOPX, CA2, S100A9, MALL, CDC42, TM4SF1, FRZB, GRIA2, CD9, PCDH9, RARRES1, CHGB, SLC2A5, FASN, CRIP1, TGM2, DCHS1, AKR1C3, TFPI2, DDAH2, THBS4,
LGALS1, ARID4A, PDGFD, NDNF, SLPI, ZNF532, MAP4K4, DLD, ISYNA1, F13A1, SCRG1, ACLY, ID1, TMEM45A, KRT17, LAMP5, MBOAT7, SRC, MYH11, MXRA7, PHYH, ARMCX1, SNRPB, COMP, PBX1,
FADS1, JUP, SORBS3, PDE4B, MLF1, GNA11, PTPRE, MAOA, ESR1, ZNF423, ZW10, TFF1, TPM2, INAVA, PRDX1, MYO5C, FHL1, FXYD6, C3, PRAME, GPRC5A, PDLIM3, SCD, INSR, CHKB,
PRPF4, COL6A1, ALOX5AP, CDS2, CYRIA, PSD3, GJA1, LRRN3, PLCB1, PGD, THSD7A, DLG5, CYB5R2, DHRS3, DIP2C, HGSNAT, KRT81, MEF2C, TXNDC9, LAMA5, MEIS1, DGKD, TSPYL5, VAMP8, GULP1,
TSPAN7, MEX3D, OLFM4, ADGRL2, ABCG2, NOVA1, NUDT11, MGP, ACTC1, NELL1, AQP3, RAB13, PXDN, KIF20A, MRPL39, DIRAS3, LYVE1, CYP1B1, PCLAF, HPGD, SERPINB5, IL17RB, TIMP4, TMEM243, BHLHE41,
REEP1, COL6A2, CA12, TSPO, CLIC5, DLST, IQCK, CD93, ARMCX6, LPP, P2RX1, FPGS, SH2B2, ACACA, ARMCX3, PLSCR4, GABRE, EPB41L1, ADCY9, DPYSL3, TMEM100, UGDH, EEF1A2, AK4, AKR1B1,
IDH2, PRELP, FGFBP1, CFD, NLRP2, OLFML3, ASS1, SNCAIP, KIF3B, SEPTIN9, NNMT, MCM6, SLC4A4, CENPE, HNRNPA0, VTCN1, SLN, NCAN, SSR4, LAPTM5, CYTL1, TMCC1, PROM1, PLTP, HAT1,
LMNB1, NPRL2, LMOD1, KRT13, UBXN7, CDH6, ADIRF, PPP2R3A, LMO2, SPARCL1, TBL1XR1, SLC24A3, PDLIM5, TIMM8B, TGFB1I1, PRKCA, NASP, ACAT2, AGO2, ADAMTS1, GLA, SEMA6A, CARHSP1, EHD2, BMP6,
DNAJB9, NBL1, SRGN, STON1, TRPS1, PABPC4, CEACAM7, UBE2J1, GNG11, CSGALNACT1, CASP2, RAMP1, HSPA1A, ATP5MG, PPARG, MAPT, SETBP1, FABP4, REG1B, TRIM29, SCAND1, SCARA3, HNRNPL, RAI2, ZFPM2,
NPY, ID4, RBMS1, BTG3, IDH3B, GPD1L, FABP3, PI3, LTBP2, CYBRD1, MMP7, LRP8, NRGN, IDI1, RETSAT, ITGAE, SPINT2, CILP, TBC1D1, DES, HSPB7, TFRC, DIXDC1, RGS5, DACH1
